CRCGN013_HEPG2_24H:J11
Homo sapiens, Harmonizome dataset Carcinogenome Chemical Perturbation Carcinogenicity Signatures

n,n-dimethyl-n'-[3-(trifluoromethyl)phenyl]urea 1.26 um perturbation at 24 h in HEPG2 (Carcinogenome)

Set type: small molecule perturbation
Association: gene-small molecule perturbation associations by differential expression of gene following small molecule perturbation
Measurement: gene expression by L1000 assay

Increased expression (24):
- LCN2 (lipocalin 2)
- MLLT11 (MLLT11 transcription factor 7 cofactor)
- E2F2 (E2F transcription factor 2)
- P4HTM (prolyl 4-hydroxylase, transmembrane)
- STK10 (serine/threonine kinase 10)
- DYRK3 (dual specificity tyrosine phosphorylation regulated kinase 3)
- TIAM1 (TIAM Rac1 associated GEF 1)
- EZH2 (enhancer of zeste 2 polycomb repressive complex 2 subunit)
- HLA-DRA (major histocompatibility complex, class II, DR alpha)
- MCUR1 (mitochondrial calcium uniporter regulator 1)
- CCNF (cyclin F)
- NFATC4 (nuclear factor of activated T cells 4)
- SNX7 (sorting nexin 7)
- CEP57 (centrosomal protein 57)
- RAB11FIP1 (RAB11 family interacting protein 1)
- GPER1 (G protein-coupled estrogen receptor 1)
- CCNH (cyclin H)
- PRR15L (proline rich 15 like)
- ACKR1 (atypical chemokine receptor 1 (Duffy blood group))
- BATF3 (basic leucine zipper ATF-like transcription factor 3)
- ATP1A4 (ATPase Na+/K+ transporting subunit alpha 4)
- GPATCH8 (G-patch domain containing 8)
- APOO (apolipoprotein O)
- MKNK1 (MAPK interacting serine/threonine kinase 1)

Decreased expression (21):
GNAS, KDM3A, CDC20, OXA1L, CASP7, ADI1, PPP2R3C, CDKN1B, CCNB2, GDF15, RHEB, SNX11, ZMIZ1, TXNDC9, RGS2, ALDH7A1, WASHC4, PCP4, HSD17B6, TKT, PCK2
